CPC006 HCC15 6H-BRD-K41859756-10.0
Homo sapiens, Enrichr library LINCS L1000 Chem Pert

Set type: genes differentially expressed after treatment with a drug or compound
Resource: https://clue.io/

Up-regulated or higher (74):
ADAM23, AKAP13, ALG6, AP1S1, ASRGL1, AURKA, BSPRY, BTF3P11, C5, CBLB, CCDC91, CDC14A, CDH3, CEP72, CEP76, CNOT3, CNOT8, CNPY3, CROCC, CTBP2, DICER1, DUSP11, FSD1, GATA2, GJB3,
HNRNPA3, HSP90B1, IFNAR1, IFT122, IGHM, IMPG1, INTS9, ITM2B, KLHL9, LDAH, MELK, MIS18A, MOG, MPC2, NCR1, NPRL3, NR0B1, NR0B2, NREP, NUCB2, OGFRL1, P2RY13, PATJ, PCLAF, PHGDH,
PLSCR2, POLR2I, POU3F2, PPFIBP2, PPP2R5D, PRNP, PRPF18, PRY, RELB, RFPL2, RPA2, SLC29A1, SLC30A10, SLC38A6, SNAPC3, SOS2, SPINK2, SPPL2B, ST8SIA3, STIMATE, TAPBPL, TBC1D1, XRCC4, ZNF586

Down-regulated or lower (46):
- ABCC6 (ATP binding cassette subfamily C member 6)
- ABHD5 (abhydrolase domain containing 5, lysophosphatidic acid acyltransferase)
- ACYP2 (acylphosphatase 2)
- ADSS2 (adenylosuccinate synthase 2)
- AMDHD2 (amidohydrolase domain containing 2)
- ARF1 (ARF GTPase 1)
- ARRB2 (arrestin beta 2)
- ASF1B (anti-silencing function 1B histone chaperone)
- ASS1 (argininosuccinate synthase 1)
- ATP2C1 (ATPase secretory pathway Ca2+ transporting 1)
- BBS4 (Bardet-Biedl syndrome 4)
- BEND5 (BEN domain containing 5)
- BTC (betacellulin)
- CCDC81 (coiled-coil domain containing 81)
- CCL22 (C-C motif chemokine ligand 22)
- CHL1 (cell adhesion molecule L1 like)
- CHRNG (cholinergic receptor nicotinic gamma subunit)
- CLDN7 (claudin 7)
- DNAJC2 (DnaJ heat shock protein family (Hsp40) member C2)
- DPYD (dihydropyrimidine dehydrogenase)
- DRD1 (dopamine receptor D1)
- ERAP1 (endoplasmic reticulum aminopeptidase 1)
- ERG28 (ergosterol biosynthesis 28 homolog)
- ESS2 (ess-2 spliceosome associated protein)
- FOXG1 (forkhead box G1)
- GAP43 (growth associated protein 43)
- GMNN (geminin DNA replication inhibitor)
- HHLA1 (HHLA1 neighbor of OC90)
- MYDGF (myeloid derived growth factor)
- NALF2 (NALCN channel auxiliary factor 2)
- POLR1HASP (POLR1H antisense, pseudogene)
- PRKAR1B (protein kinase cAMP-dependent type I regulatory subunit beta)
- RAB3GAP2 (RAB3 GTPase activating non-catalytic protein subunit 2)
- STAT5B (signal transducer and activator of transcription 5B)
- ZNF821 (zinc finger protein 821)
- ZNF839 (zinc finger protein 839)
- ZNF84 (zinc finger protein 84)
- ZNHIT1 (zinc finger HIT-type containing 1)
- ZNRF4 (zinc and ring finger 4)
- ZP2 (zona pellucida glycoprotein 2)
- ZPBP (zona pellucida binding protein)
- ZRSR2 (zinc finger CCCH-type, RNA binding motif and serine/arginine rich 2)
- ZSCAN12 (zinc finger and SCAN domain containing 12)
- ZSCAN16 (zinc finger and SCAN domain containing 16)
- ZYX (zyxin)
- ZZEF1 (zinc finger ZZ-type and EF-hand domain containing 1)
